# TFE3 SIRNA 8988T HUMAN GSE62077 CONSTRUCT1 RNASEQ DOWN

Organism: Homo sapiens
Source: ChEA3 benchmark signatures
Content: genes that go down after a single transcription factor is knocked out, knocked down or overexpressed (GEO study)

Genes (388):
ABCE1, ACAP2, ACTN1, ACTN4, ADGRG6, AFF4, AGRN, AHNAK, AKAP12, ALCAM, ALDH9A1, AMOTL2, ANKRD1, ANKRD28, ANKRD50, ANLN, ANXA3, AP1G1, AP2M1, API5, APLP2, APPL1, ARFGEF2, ARHGEF12, ARL2BP,
ARL8B, ARMC1, ASAP1, ASPM, ATAD2, ATIC, ATL3, ATP13A3, ATP2A2, ATP5MC3, ATP6V1A, ATP6V1C1, ATP7B, AXL, BAG2, BAZ1A, BAZ1B, BLTP2, BNIP3L, BPNT2, CALM2, CAND1, CAPN2, CAPRIN1, CBX5,
CCN1, CCN2, CCND1, CCNG1, CCT2, CCT4, CCT5, CCT6A, CCT7, CD164, CD63, CDC50A, CDC73, CDK4, CENPF, CHMP2B, CIP2A, CKAP5, CLDND1, CLIP1, CLTA, COL12A1, CRIM1, CSDE1, CSE1L,
CTNNAL1, CTSD, CTSL, CYB5B, CYBRD1, CYLD, DCUN1D4, DDAH1, DDHD2, DEPDC1, DHFR, DHX15, DLG5, DNAJC10, DNAJC9, DR1, DST, ECT2, EEF1A1, EEF1B2, EFR3A, EIF1AX, EIF2S3, EIF3E, EIF3M,
EIF4A1, EIF4B, EMB, EPHA2, ERBIN, ERO1A, ETS1, EXOC5, EXT1, FADS1, FADS3, FAM3C, FAM91A1, FAR1, FLNA, FLNB, FLNC, FNIP1, FOSL1, FSTL1, FTH1, FTL, FYTTD1, G3BP1, GALC,
GDE1, GFPT1, GLO1, GMFB, GNAQ, GNAS, GNB1, GNG12, GNPDA1, GNPNAT1, GNS, GOLGA4, GOLM2, GPD2, GPX4, GXYLT1, H2AZ1, HDAC9, HECTD1, HEXB, HINT1, HIPK3, HLTF, HMGA1, HMGB1,
HMMR, HNRNPA2B1, HNRNPA3, HNRNPDL, HNRNPF, HNRNPK, HNRNPL, HNRNPU, HSDL1, HSPA4, HSPA5, HSPA8, HSPA9, IGF2R, IGFBP6, IL32, IL6ST, IPO7, ITGAV, KCTD20, KDELR2, KPNA3, KPNA4, LAMP1, LAMP2,
LAMP3, LAPTM4A, LAPTM4B, LARP1, LATS2, LBR, LCOR, LIMA1, LIMD1, LMAN1, LRPPRC, LRRC58, MACROH2A1, MAPK6, MAPRE1, MARCHF6, MARCKS, MATR3, MCAM, MCM4, MCM7, MDH1, MDK, MIB1, MOB1A,
MT-CO1, MT-CO2, MT-CO3, MT-ND2, MT-ND4, MT-ND5, MTDH, MTHFD1, MTMR6, MTSS2, MYL12A, MYOF, MZT1, NAA50, NADK2, NAE1, NBR1, NCKAP1, NEK7, NEMP1, NIP7, NIPA1, NNT, NONO, NPC2,
NPM1, NQO1, NSD3, NUCKS1, NUFIP2, NUP210, NUP58, NUTF2, OPTN, OSBPL8, OSMR, OSTM1, PAF1, PAFAH1B2, PAICS, PAIP1, PANK3, PAPOLA, PATL1, PCBP1, PCGF5, PCNA, PCNX1, PDE12, PDIA6,
PDS5A, PFKP, PGM2, PHF10, PHLDA1, PICALM, PIK3C2A, PKP4, PLK2, PLPP6, POLR1G, PPIA, PPP1CB, PPP2CA, PPP6R3, PRDX3, PRELID3B, PRKAR2A, PRKDC, PROS1, PSIP1, PSMD2, PTBP3, PTDSS1, PTP4A1,
PTPN11, PTPRJ, RAB11FIP1, RAB2A, RAD21, RAI14, RAN, RANBP2, RBBP8, RC3H2, RDX, REEP3, REST, RGPD6, RIPOR1, ROCK2, RPL12, RPL13A, RPL18A, RPL19, RPL23A, RPL23AP42, RPL3, RPL9P8, RPLP0,
RPS2, RPS23, RRAGD, RRM1, RRM2, SACS, SEC23A, SEC23B, SELENOI, SEPTIN11, SEPTIN6, SET, SHCBP1, SKIC3, SLBP, SLC16A1, SLC20A1, SLC25A3, SLC25A6, SLC26A2, SLC30A9, SLC39A10, SLC7A1, SLC7A11, SMARCA1,
SMC1A, SMCHD1, SPAG5, SPTBN1, SQSTM1, SRP9, SRSF1, SSR3, ST13, STX3, SUB1, SUDS3, SUMO1, SUPT16H, SYNCRIP, TACC1, TAGLN2, TBC1D4, TBC1D5, TEAD1, TFE3, TFRC, TGFBR2, TGM2, TMED5,
TMED7, TMEM14B, TMEM14C, TMPO, TNKS2, TOP2B, TPP1, TPR, TRAM1, TRIO, TTC3, TUBA1C, TUBB2A, TWF1, TXN, TXNRD1, UBAP2L, UBASH3A, UBE2J1, UBP1, UCP2, UFL1, USO1, USP14, USP34,
VAPA, VPS35, VPS36, WAC, XPO1, XPOT, YAP1, YME1L1, YWHAQ, YWHAZ, ZDHHC20, ZFP91, ZFR
